Gene list: CPC006 MCF7 6H-gant 58-10.0
Species: Homo sapiens
Database: Enrichr library LINCS L1000 Chem Pert
Set type: genes differentially expressed after treatment with a drug or compound
Resource: https://clue.io/

Up-regulated or higher (35):
ABCC5, ARHGAP19, CALCRL, CAST, CDC42EP4, CEP76, COL4A3, COMMD8, CPD, CR2, CREB1, CYP1A2, DENND3, DNMT1, DTNA, FGFR4, FSD1, GULP1, HAVCR1, HSPA13, HTR5A, IGHMBP2, IMPG1, KCNK7, MYCBP,
NCAPD2, OLFML2B, PLCE1, PODNL1, PRAF2, PRDM16, RPL31, SFRP1, STK38, TAF6

Down-regulated or lower (36):
- ABCA5 (ATP binding cassette subfamily A member 5)
- AFF1 (ALF transcription elongation factor 1)
- ARPC2 (actin related protein 2/3 complex subunit 2)
- ASGR1 (asialoglycoprotein receptor 1)
- ATXN10 (ataxin 10)
- BCLAF1 (BCL2 associated transcription factor 1)
- CASP1 (caspase 1)
- CD55 (CD55 molecule (Cromer blood group))
- CDK1 (cyclin dependent kinase 1)
- CFLAR (CASP8 and FADD like apoptosis regulator)
- COL8A1 (collagen type VIII alpha 1 chain)
- CUL4B (cullin 4B)
- DHRS2 (dehydrogenase/reductase 2)
- DPYD (dihydropyrimidine dehydrogenase)
- ESRP2 (epithelial splicing regulatory protein 2)
- FAM120A (family with sequence similarity 120 member A)
- FAM234B (family with sequence similarity 234 member B)
- H2AC11 (H2A clustered histone 11)
- HHEX (hematopoietically expressed homeobox)
- IFNA2 (interferon alpha 2)
- ITGA5 (integrin subunit alpha 5)
- KDR (kinase insert domain receptor)
- MBNL1 (muscleblind like splicing regulator 1)
- PRB1 (proline rich protein BstNI subfamily 1)
- PSMC6 (proteasome 26S subunit, ATPase 6)
- RRN3 (RNA polymerase I transcription factor RRN3)
- ZNF787 (zinc finger protein 787)
- ZNF839 (zinc finger protein 839)
- ZNF862 (zinc finger protein 862)
- ZNF91 (zinc finger protein 91)
- ZNHIT3 (zinc finger HIT-type containing 3)
- ZRSR2 (zinc finger CCCH-type, RNA binding motif and serine/arginine rich 2)
- ZSCAN12 (zinc finger and SCAN domain containing 12)
- ZSCAN16 (zinc finger and SCAN domain containing 16)
- ZYX (zyxin)
- ZZEF1 (zinc finger ZZ-type and EF-hand domain containing 1)
